Gene set: Multi-Treatment Models Breast Cancer GSE136823 2
Species: Homo sapiens
Database: Enrichr library RNAseq Automatic GEO Signatures Human
Study: GSE136823
Set type: genes differentially expressed between conditions of a GEO RNA-seq study

Up-regulated or higher (250):
ABCA7, ABCD1, ACKR3, ACSL1, ACSL3, ACSS1, ACSS3, ADAP1, ADCY5, ADCY6, AGR2, ALDH4A1, ANXA9, AOX1, AQP3, ARRB1, ATOSA, ATP2A3, ATP2C2, ATP8A1, ATP8B2, BAG3, BAMBI, BCAM, BCAR3,
BCAS1, BCL3, BCL9L, BICDL2, BMF, C14orf132, C9orf152, CALML5, CAMK1D, CAPN1, CAPN5, CASTOR3P, CD24, CDYL2, CERS2, CGN, CLEC3A, CLIC3, CLMN, CLN3, CLU, COL9A2, CORO1B, CORO2A, CRABP2,
CRACR2B, CRAT, CREB3L4, CRYL1, CSTA, CTDSP1, CTNND2, DDAH2, DDR1, DEGS1, DNAJC1, DNASE1, DOCK11, DRAM1, DTX3L, EFEMP1, EFHD1, EFNA1, EFR3B, ELF3, ELF5, EPB41L5, EPS8L1, ERBB2, ERBB3,
ERBB4, ERMP1, EVI5L, FA2H, FAM107B, FAM110C, FAM20C, FAM43A, FASN, FBP1, FOXA1, FOXP1, FURIN, FUT8, FZD4, GALNT6, GATA3, GDPD5, GHR, GLTP, GOLGA2P5, GPER1, GPR160, GPRC5A, GRB7,
GRM4, GRN, GTF2IP4, HCAR1, HERPUD1, HID1, HS6ST3, HSF4, IER3, IGFBP5, IGSF3, IKZF2, INHA, INPP5J, IRF2BPL, IRX3, ITGB4, ITPRIPL2, JUP, KANK2, KAT2B, KCNN4, KHNYN, KIAA0513, KYNU,
LAMB2, LDLRAD1, LIMA1, LIN7A, LITAF, LMTK3, LRATD1, LRP10, LXN, LYN, LYPD3, MANSC1, MARCKS, MB, MBOAT2, MEF2D, MGAT4A, MINDY1, MIR1199, MLLT6, MUC1, MUC5B, MXD4, MYO6, NEBL,
NECTIN2, NPNT, NVL, OBSL1, P2RX2, PAQR5, PARP9, PDK4, PIK3R3, PINK1, PITPNM1, PKP1, PLEKHA6, PLEKHA7, PLEKHF2, PLPPR2, PPP1R13L, PRKCD, PROM2, PRR15, PRR15L, PRSS8, PSD4, PTK6, PXMP4,
QPRT, RAB15, RAB26, RAB27B, RAB3D, RAP1GAP, RAPH1, RBL2, RGL2, RHBDF1, RHOB, RHOU, RNF152, RNF43, S100A16, S1PR3, SACK1A, SAMD11, SECTM1, SELENBP1, SEMA3F, SEMA5A, SERHL2, SERPINB1, SGSM2,
SGSM3, SKA2, SKIL, SLC43A2, SLFN5, SMIM14, SMPD1, SOCS2, SOWAHA, SOX13, SPDEF, SPEG, SPIRE2, SPNS2, SSH3, ST3GAL4, STRA6, SYNJ2, SYT17, SYTL2, TACC1, TACSTD2, TBC1D2, TECPR1, TIMP3,
TJP2, TLE2, TLE3, TMC4, TMEM129, TMEM150C, TMPRSS2, TNS2, TOM1L2, TP53INP1, TP53INP2, TRAK1, TRAPPC9, TRGC1, TRGV9, TRIM3, TSC22D3, TTC9, TXNIP, UNC13D, VSIG10, YPEL3, YPEL5, ZG16B, ZNF467

Down-regulated or lower (250):
ALDH1B1, GRIK3, E2F6, ETS2, FGFRL1, SINHCAF, POLR3G, ADCY7, MYEOV, TUBA1B, ADSL, PFAS, NOP56, INSYN1, EIF1AX, THBS1, TENM4, LARGE2, SLC26A2, TMA16, GPR68, PPM1K, RAI14, P2RX7, RBM24,
HERC5, CPLX3, SULF1, SEH1L, AREG, NECAB1, CAP2, NOP2, ABCE1, THSD4, GCA, SPATS2L, ASCL1, ELOVL5, PKIB, AMFR, KCNK2, BAG2, PRAG1, EPS15L1, DNAJA1, IGFBP4, KCNK6, LYAR, TIMM21,
PADI3, RHOBTB1, AXIN1, HSPD1, TCN1, FCMR, TGIF2, ABAT, DDX21, MRPL3, SACS, GAB2, FOXC1, ARHGDIG, WDFY4, EGR3, ACOX2, TFF1, HSP90AB1, PODXL, RPS6KA3, CHORDC1, SLC25A15, MYOF, YBX1,
KCNQ5, GEMIN5, FMN1, ZNF488, MOCS2, SMS, CRKL, SGK3, PDSS1, COPS9, ZNF703, PDLIM3, PUS7, A4GALT, MREG, WNT10B, NAMPT, NPY1R, DLC1, FHL1, CYCS, AGPS, CCT2, NR2E3, C1orf226,
APOA1, VXN, FJX1, SLC16A1, WDR43, BMP5, ADORA1, NME1, HPGD, NEIL2, AGPAT5, RPUSD1, FGG, PRMT5, CCNA1, CCT4, TSKU, MTHFD2, RPL22L1, EXOSC3, GPC6, RBBP8, OLFM1, DOK7, PAICS,
CISH, HSPA8, IGSF1, PGR, INPP4B, PMAIP1, NPM1, WDR3, NLN, FABP5, C1QBP, TET2, RERG, TPBG, MAPKAPK3, SMOX, TRAP1, SOX4, LONRF2, IL27RA, ADGRA3, WDR77, SLC19A2, LMX1B, TMPRSS3,
NR5A2, MYB, ASB13, GFRA2, CTSD, GATA4, RCL1, MSX2, KCTD6, MSLN, CLMP, ZPR1, LDLRAD3, NBL1, RAPGEFL1, CDV3, BCL2L11, TUBB6, GREB1, AMER1, CCND1, HERC6, ZNF516, RP11-564A8.4, PTP4A1,
NPM3, KCNK5, IL20, SLC6A8, MYBL1, BLK, RAB3IL1, IGF1R, PUM3, SUSD3, MEX3A, TCOF1, MARS1, PAK1IP1, FKBP4, P2RX4, PES1, RAB11FIP3, MAK16, AP1S2, RARA, CD276, FDFT1, SLC29A1, ENDOD1,
NOC3L, IRX2, IL24, HSPB8, NOLC1, ARMC6, ITPK1, TPD52L1, SYTL4, MAT1A, PSMG1, PRSS23, BCL2, CA12, CD47, STARD13, CXCL12, SLC2A14, UTP20, MYC, BRINP2, HSP90AA1, TEX14, PRMT3, RUVBL1,
CCDC88C, TIPARP, C1QTNF6, NRIP1, NAB2, C5AR2, PADI2, ITGA2, TMEM38B, MAN1A1, CAD, PDZK1, TRIM55, PPM1E, P2RX5, NBPF4, WDR75, SSR3, MPPED2, SIAH2, NOS1AP, PLD6, GRPR, HSPH1, ADCY9
